Regulators of mitophagy in C2C12, CCCP 13.0 µM
Mus musculus, BioGRID ORCS

The authors used loss of ectopically expressed outer membrane-targeted GFP (GFP-Omp25) as a marker for mitophagy

Cells: C2C12 (myoblast cell line)
Setup: Drug Exposure, 10 Days, CCCP 13.0 µM
Phenotype: protein/peptide distribution
Library: GECKO v2 (mouse) (CRISPRn, knockout, Cas9)
Format: Pool, phenotype screen
Genes scored: 19983
Analysis: Delta Z scores
Study: Hoshino A (2019), PMID 31618756

Hits (2902):
Tsc1, Morc2a, Zfp777, Pink1, Atp5if1, Arhgef11, Zfhx3, Polr3b, Dsg4, Rnf126, Prss56, Vps25, Gnrhr, Cer1, St6galnac1, Mmp2, Cit, Heatr1, Mrgprb2, Pnisr, Slc6a2, Omt2b, Papola, Anxa13, Col6a3,
Paxip1, Mbp, Ing2, Kcnd1, Tmbim6, Or4c11c, Upk3bl, Dpm1, Bag6, Stil, Ifit1bl2, Tas2r120, Lce3b, Rab3il1, Msantd3, Wls, Tubb4a, Vma22, L3mbtl4, Slc17a5, Gmeb1, Zhx3, Abhd18, Angpt4, 4931429L15Rik,
Tex26, Sh3bgrl3, Zcchc24, Defb43, Krtap4-6, Pphln1, Alg3, Wnt3a, Ttbk1, Mov10l1, Vps33a, Or52n20, Bcl2l15, Hgs, Dus1l, Fanci, Lrfn2, Stac2, Or52w1, Igfbp2, Fuca1, Hopx, Casd1, Zfp939, Spsb3,
Prkar2b, Rspo2, Ass1, Pccb, Cav3, Cep162, BC035044, Agbl3, Ccz1, Nelfb, Senp2, Or4f56, Sox18, Phf11b, Mtrr, Vmn2r89, Tmem67, Arid2, Csta2, Fance, Inhba, Ppp1r26, Rad23b, Utp18, Aldoa,
Ppdpf, Cyp3a41a, Dym, Kcnn3, Isy1, Kif16b, Chmp6, Gbp6, Esx1, Cadm2, Gpr3, Mansc4, Or7g29, Vps39, Sars1, Cdk13, Ctnnbl1, Mapk1ip1l, Crnkl1, Mcf2l, Lama2, Omt2a, Rhobtb3, Pcdhb18, Elf3,
Ttc39b, Xkr7, Slc7a6os, Zfp593, Zfp524, Moxd1, Apobec2, Defb38, Zfp729b, Ccr1, Notch2, Slco2a1, Mis18bp1, Ctc1, Ccni, Exoc3, Rfx1, Qki, Cd7, Ikbke, Ap2s1, Npc1l1, Cyrib, Ces2c, Med13l,
Tlr8, Tmem138, Kcnj6, Traf3ip2, Or8d4, Arhgef4, Map7d3, Cntd1, Vmn2r108, Insc, Sipa1l3, Itgb3, Eef2k, Vmn1r223, Haus7, Lin7b, Klc1, Gzf1, Slc25a4, Zfp473, Nfe2, Nek9, U2af1, Stard7, Ca4,
Tcaf1, Fzd5, Jhy, Trim7, Esyt1, Traf7, Zxdb, Krtap19-4, Ppp2r3d, Dock6, Trappc6b, Bmpr2, Syce1, Tmx2, Cyp1a2, Shf, Spry2, Rims1, Ccdc93, Wscd2, Abracl, Trmt61a, Ptgs2, Slc7a5, Kcnk1,
Dctn3, Camp, Gdap1, Mrgpra3, Thoc3, Nedd8, Mfsd11, Gas6, Ptgr1, Clspn, Il27, Asxl2, Ap2b1, Dpp8, Or8d1b, Trim60, Hbs1l, Potefam1, Fam32a, Ap1m1, Pyurf, Gcc2, Zp1, Gabrq, Med8,
Vps45, Psmc3, Mrpl14, Ehmt2, Hpgd, Shb, Rab19, Il17rd, Spin1, Ankrd22, Get4, Slc26a10, Naglu, Glt6d1, Nkiras1, Atp6v1h, Chchd2l2, Gpr15, Shroom3, Lactb, Rpl18a, Vmn1r89, Gak, Ppp2r2c, Naxd,
Zeb2os, Vmn2r58, Rcl1, Bri3, Setdb1, Uqcrh, Ipo7, Thpo, Echdc1, Pym1, Macc1, Elof1, Naip6, Uhrf2, Spata45, Map3k21, Rac2, Lrp1, Odam, Npr2, Trp53inp1, Svil, Tnfaip8, Ago1, Idh1,
Traip, H2ac11, Teddm2, Spef1l, Polh, Clmb, Ruvbl1, Igbp1, Dpp9, Mgat4d, Rec8, Shank2, Zfp414, Aox4, Smarcc2, Zkscan7, Nap1l4, Ddx54, Rufy1, Firrm, Kif17, Ubac1, Ccl4, Csf3, Grk3,
Kcnip4, Cdr2, Ciao1, Zbtb6, Cand1, Gkap1, Pnpla3, Zfp653, Wdpcp, Cyp3a41b, Vmn2r20, Cyp4a10, Clec4a3, Vmn1r191, Dctn1, Lhx8, Mtmr10, Fgfr2, Rasip1, Crebl2, Sdr9c7, Aatf, Pnp, Dnajc16, Or10a5,
Sectm1b, Naa30, Cabp5, Pla2g7, Htr6, Rgcc, Pla2g12a, Fyn, Tgs1, Bfar, Tac4, Cfap77, Alg14, Klb, Drd1, Ift57, Thsd7b, 5530400C23Rik, Eif3k, Otub1, Tfap2c, Cep57, Clstn2, Tgm7, Cfl2,
Ube2l3, Apol6, Acvrl1, Prkcsh, Or5w20, Tmem63a, Cradd, Setd1a, Fsbp, Rtkn, Zcchc2, Lpar6, Mageb16, Foxh1, Emsy, Chd7, Csnk1g1, Galnt6, Sdcbp, Timm10b, Amigo3, Or1j18, Oas1a, Adissp, Cct4,
Neurod1, Vmn1r62, Gpr52, Zfy2, Naa80, Snx16, Rragc, Ccdc62, Gtf2ird2, Slco1a5, Rassf5, Amotl1, Kcnf1, Cul5, Timm29, Sod2, Gab3, Btbd17, Ankrd39, C030006K11Rik, Krt6b, Il17rb, Zfp114, Gcnt2, Zmym3,
Lemd3, Iigp1, Ccdc126, Dph6, Or4a75, Ms4a5, Esr1, Kncn, Ctnna1, Zfp560, Or7c74, Or51aa5, Rap1b, Slc7a6, Lrrc30, Pex19, Alkbh8, Txnl4b, Rnmt, Secisbp2l, Zfp456, Gng7, Tcf7, Avpr1b, Smim7,
Or51b6b, Tmub1, Hapstr1, Pla2g6, Vmn1r115, Sp100, Tmem242, Psme3ip1, Ferd3l, Ppp1cb, Acss3, Or8g34, Nrn1l, Pigp, Aspdh, Prom2, Dipk1c, Pik3c3, Mnt, Dennd6b, Zfp831, Plppr3, Gimap9, Mptx2, Smox,
Lrrc10, Henmt1, Efna2, Pls3, Ulk3, Mphosph8, Tmem102, Slc14a1, Uggt1, Fxyd5, Crybg1, Vps54, Fabp12, Rhbg, Metrnl, Kif20b, Or4b1b, B4galt5, Cibar1, Pitx1, Vmn1r39, Vmn1r88, Neurl1b, Cct5, Stox2,
Urm1, Vmn2r13, Vmn1r232, Aurka, Or9i1, H2-M3, Usb1, Otop2, Cngb1, Nkap, Cdc27, Map3k7cl, Atp5mf, Inip, Ddhd1, Gucy2f, Glipr1l2, Krr1, Apol9a, Nol11, Cdc42ep1, Heatr5a, Midn, Pdgfa, 42253,
Mycbpap, Plekho1, Mtmr4, Vmn1r70, Bfsp2, Cyp2j5, Mmadhc, Gabrr3, Vps11, Ppp4r2, Fbxl8, Srm, Or5m11b, 4833439L19Rik, 1600012H06Rik, Luzp1, Exosc2, Dhx36, Elfn2, Fbxl3, Rexo4, Mcf2, Arhgdig, Ttc9b, Clec18a,
Nxph3, Lrp2, Lamb1, Fam53a, Sacs, Hpdl, Sgta, Or2a7, Sumo1, Zfp976, Inmt, Tpmt, Kif5b, Iqck, Josd1, Leo1, Ints7, Klk12, Cacna1h, T2, Ufsp1, Grb10, Retreg3, Krt7, Bpnt1,
Odf2, Acot12, Hbp1, Mms22l, Elp1, Vmn2r51, Sirpb1c, Col11a2, Ppp4r4, Cog6, Hoxd1, Dnajb6, Capn2, Pnmt, Cuedc2, Ttll8, S100b, Trex2, Gars1, Nudt10, Naaa, Cuta, Ankrd11, App, Ciao2a,
Cyp2g1, Frg2f1, Taar7b, Otud3, Hdac5, Ptk2b, P2rx7, Snu13, Or7d10, Dnah11, Bop1, Nat3, Frem3, Pramel32, Naa60, Ccr2, Mctp2, Dnai1, Pcgf3, Bcl9, Cdk1, Bcar3, Frmpd1, Dguok, Hirip3,
Ciz1, Dedd, Tuba1b, Clptm1, Foxn4, Sde2, Zg16, Or2k2, Zfp318, Lrrc69, Tdp2, Cyb5b, Oser1, Pdgfd, Cyfip1, Klc3, Umod, Pramel55, Pramel48, Ctdspl2, Ndufa10, 3300002I08Rik, Gzmf, Ect2l, Capn1,
Krtap5-1, Thnsl2, Prdm12, Zfp617, Snta1, Myh2, Lancl2, Klhdc8a, Carns1, Ccdc122, Acsl5, Gp9, Efcab15, Or2h2c, Cnksr2, Il1r1, E2f2, Zbtb10, Zfp618, Or10ak9, Mief1, Krtap13-22, Fkrp, H2ac22, Nr2f6,
Efcab7, Vrk3, Mrpl2, Mgmt, Tnk1, Ptgr2, Sirpa, Fgf10, Tex35, Vmn2r99, Parp4, Nfya, Kcna2, Fabp1, Emc1, Kazn, Endog, Tekt2, Trim62, Sox4, Aanat, Slc30a7, Dph5, Nup58, Ang6,
Mzt2, Dus4l, Or6k2, Or4e2, Acss2, Tmem240, Aatk, Tas2r134, Ndufs4, Or8k37, Casp7, Tox3, Acsf3, Ttl, Vdr, 9430069I07Rik, Pip5k1b, Chek1, Micu1, Abcg2, Ctf1, Carmil3, Cd1d1, Smyd5, Hspa14,
Plekha2, Hacd4, Zfp606, Tafa2, S100a7l2, Tmed2, Hunk, Spink6, Larp4, Or5m5, Defb45, Cacna2d4, Nsmaf, Plpp1, Nit2, Cavin2, Ltv1, F3, Hcrt, Zfp775, Pygl, Wdr83os, Impdh2, Ddx5, Polr3a,
Uts2, 1700001F09Rik, Flt1, Zfp781a, Rps26, Map4k2, Tmem177, Smim23, Or52n3, Eepd1, Hp1bp3, Sprr2h, Il17a, Krtap5-4, Ambn, Or8b3b, Exo1, Lin7c, Rnf145, Prdx1, Commd9, Ociad1, Enoph1, Frmd3, Nat8f3,
Tdrd7, Tvp23a, Or5p80, Grxcr2, Tsr3, Cmtm4, Ptprcap, Gdpd4, Birc2, Zfp36l1, Ecrg4, Cntn2, Gfra3, Dusp14, Irf6, Tap1, Slc30a3, Or6c1, Tmem140, Atp6v1c1, Card14, Or5ac19, Srfbp1, Cnpy1, Scin,
Srp54c, Srp54b, Srp54a, Zfp36l2, Gtf2h5, Samd10, 1810062G17Rik, Alkbh6, Ncf2, Mutyh, Slc6a14, Atp2b4, Or10q12, Stx19, Krt20, Jrk, Prop1, Pde6h, AY358078, Cyp2b19, Creld1, Rps27rt, Pramel52-ps, Sbspon, Neurog3,
Med14, Mfsd12, 1700001O22Rik, Or10ak13, Snx13, Pkd1, Cenpm, Eif2s3y, Cacng6, Nars1, Arhgef1, Cdca3, Msh3, Sybu, Pstpip1, Pla2g2f, Rpl38, Srgap1, Prrc2c, Fank1, Zfand2b, Tmeff1, Polr1b, Lrrc4c, Pigz,
Pth2, Neurl3, Cfap46, Hat1, Kif18a, Tcf4, Commd2, Creb5, Apln, Slc5a4b, 9930111J21Rik1, Siglece, Dkkl1, Zfp36, Ptx4, Or4c104, Lnpep, Zfp267, Agxt, Dip2a, Cldn22, Snap25, Or2ag17, Lrrc23, Ifrd1,
Ube2n, Syt15, Or6x1, Ccdc88a, Kcnh6, Plcb1, Lipg, Psma2, Mrpl52, Vmn2r71, Maob, Ripk2, Klhl10, Prelid3b, Plek2, Kprp, Gripap1, Krt40, Rapgef3, Lsm4, Vmn2r94, Arhgap29, Tent5a, Kif27, Prkaa1,
Or4k42, Rps6ka3, Mtrex, Vav2, Zbtb34, Or6b2b, Ccnq, Ugt2b5, Ptpn7, Washc1, Atp6v1a, Topors, Cadm4, Akap14, Csmd1, Tbc1d20, Fbxw7as1, Tlr3, Dvl1, Actl6a, Mcm6, Or3a1b, Slc6a19os, Vpreb1b, Zfp995,
Zscan18, Ldhd, Bag2, H2-Oa, Krt15, Cd74, Tnfrsf4, Wnk1, Zfyve26, Cldn13, Prss41, Efhd1, Kcnn1, Kdm4c, Nlrc4, Nudt11, Ms4a3, Tulp2, Tspan3, Rsbn1l, Or56a5, Ldoc1, Or10d5j, Ptp4a1, Rell2,
Med31, Prl4a1, Klhl7, Il18r1, Syne4, Tnks, Plekhg1, Gabpb2, Anapc10, Hnrnpa2b1, Tmem33, Cpn2, Aif1l, Polr3g, Hsdl2, 4933405L10Rik, Il18bp, Slco1c1, Slc31a1, Sigmar1, Rad51ap2, Rps23, Armc8, Vmn2r37, Ptpra,
Nf2, Abcc5, S100a11, Tbc1d24, Eif5a2, Vmn2r12, Ccdc184, Golph3l, Tmed6, Olfr908, Sds, Irx1, Fgfbp1, Ap4e1, Il11ra1, Slc33a2, Pycr3, Adrm1, Prss55, Rnf20, Slc7a8, Snx9, Arl9, Zfr, Arid1b,
Idh2, Lamtor1, Dnajb12, Ttc21a, Tnpo1, Tceal5, Scube2, Pla2g4c, Tmem131l, Muc6, Lrig3, Has3, Gclm, Med12, Upk1b, Klhl35, Dph7, Anp32b, Lck, Ythdf1, Cd302, Gzmk, Cst7, Rftn1, Sap30bp,
Apol7e, Fam219b, Vmn1r79, Vstm2b, Sgca, Mageb4, Csf2, Rsph3a, Grk6, Zfand3, Zfp770, Tpbpb, Prkag2, Gja8, Zfand4, Lbx2, Trmu, Gtpbp2, Vmn1r213, Ceacam11, Ntn4, Mcrip1, Gdpd3, Cideb, Cisd2,
Rrp7a, Adgrf5, Gstp3, Dnph1, Clps, Ube2e1, Tmem97, H2ac25, Htt, Mroh6, Copg1, Rab14, Atxn1l, Dmkn, Taar3, Atp5po, Pxmp4, Ptpn4, Klhdc8b, Hspa9, Dlgap4, Hsd3b1, Ilrun, Sohlh2, Fibcd1,
Prdx4, Tmtc1, Twnk, Ormdl3, Smg1, Clec2f, Scaper, Atp6v1b2, Zscan25, A630095N17Rik, Zfp493, Rarb, Nkx3-2, Clic6, Pkig, 6430550D23Rik, Or10q3, Rnd2, Macf1, Erp44, Thsd1, Gpihbp1, Abhd11, Arrdc4, Ap1s1,
Fam227b, Aebp2, Prorsd1, Slc44a4, Bcdin3d, Wasf3, Atp1a2, Wscd1, Cfap97d2, Sun5, Adh5, Riok3, Nr2c1, Ftdc2, Rtn2, Cyp4a32, Grk1, Map3k5, Ccl27b, Auts2, Btbd6, Pacrgl, Rbm34, Mab21l4, Smco4,
Pttg1ip, Inha, Ctu2, Or2ag16, Apeh, Mup5, Tas2r108, Ces2h, Dusp13b, Slfn3, Atp5me, Slc26a6, Actr1b, Lpar2, Nr5a2, Nufip2, Ptpmt1, Eif6, Masp1, Hspa1b, Ttr, Srxn1, Mmrn1, Ptpa, Clint1,
Ssxb5, Pigr, Ciapin1, Idh3a, Zfp598, Crtc1, Rgs10, Camk2b, Ros1, Scn3b, Tbp, Fgf12, Nisch, Ralgds, Fpr-rs4, Arnt, Ubr5, Vmn2r67, Bex2, Garin1b, Pola2, Socs5, Cwh43, Mat1a, Tbc1d25,
Efcab6, Pick1, Tbc1d32, Or4a77, Ppp1r13b, Pgp, Abcc1, Syt9, Nts, Akr1a1, Scarf2, Hint3, Cdh17, Epyc, Gngt1, Hecw1, Kcnc3, Lamtor5, Npas1, Zfp3, Zpr1, Slc11a2, Vgll4, Map2k4, Camsap2,
Mtrfr, Dok3, Abcc6, Or6c74, Fam133b, Mmel1, Vmn1r46, Gna13, Potefam3e, Actr3b, Or2ag13, Parp8, 1700102P08Rik, Tpsab1, Spin2c, Or4c125, Duoxa2, Med17, Sars2, Lingo2, Proser3, Lrrc71, Cyp4f13, Chtf8, Erln,
H2bc13, Vsx1, Ssxb8, Rsph9, Taf6, Entrep3, Nt5dc3, Chrm1, Pxdc1, Brix1, Adgrg1, Nr0b1, Zfp541, Nsun5, Tasor, Zc3h14, Or2m13, 2210408I21Rik, Pimreg, Pms1, Cyp24a1, Ppfibp2, Tprkb, Try10, Furin,
Lcn11, Frat2, Mvb12b, Yeats2, Atp6v0d1, Pals1, Lamtor2, Fshr, Zc3h10, Or4k36, Il25, Pramel17, Or4f47, Ghrl, Cyp2d10, Cited2, Cplane1, Trib3, Maged1, Irf5, Dennd2d, Wdr38, Ednrb, Lgsn, Ndor1,
Gipc2, Trim21, Gipc1, Rnf38, Rab33b, Dhps, Rasal2, 42258, Mier2, Mterf2, Sos1, Ptprf, Lrit3, Slc38a8, Nxf1, Miso1, H2-K1, Adam12, Pex13, Dennd1a, Galnt16, Rnpep, Taf8, Krtap8-1, Mamdc4,
Zfyve19, Nlrc3, Dnaaf6rt, Slc4a8, Or10ag57, Idi1, Gfral, Slc25a32, Adam26b, Arrdc3, Skint11, Gc, Aaas, Immp1l, Myo15a, Or8g4, Ccn3, Unc50, Ces5a, Ppie, Cdk20, Tnip1, Or10u4, Ipo13, Jrkl,
Cdh26, Pth1r, Prl2c4, Prl2c3, Tax1bp3, Slc35e1, Copz1, Lmnb2, Mat2b, Rgs20, Emp2, Flcn, Lingo3, Ticrr, Nfe2l3, Gpn3, Lsm5, Nt5c1b, Etnk2, Kdm5d, Naip7, Cnot6, Glyctk, Rnase13, Retreg2,
Cyp1b1, Nat10, Klrb1c, Zfp935, Slc39a12, Tulp3, Nars2, Zfp438, Heyl, Adamtsl5, Casp1, Or1j1, Scube1, Tnfrsf13c, Fdx2, Prr9, Dppa2, Tmem109, Pcdh11x, Ccnj, Cdc6, Entpd8, Rassf4, Sap130, Mib2,
Pde6a, Galns, Ints14, Il15, Rapgef4, Kcnv1, Trir, Mrpl39, Dcun1d4, Slco4a1, Cox6c, Prr15, Ubac2, Kctd17, Rpl4, Dok2, Zfp386, Snrpg, Pygo1, Sdhaf1, Cmpk1, Slc6a21, Rnft1, Inpp5j, Flt3l,
Cdadc1, Fam8a1, Wasl, Mettl16, Mob2, Pierce2, Igfbp7, Elmo1, Lzts1, Zc3h3, Zfp27, Myo9b, Rassf10, Npy5r, Tox2, Pard3, Cyp2a4, Pdk2, Sh3bgrl, Adam1b, Nod2, Parp9, Ctu1, Sympk, BC024139,
Nlrp14, Galntl6, Cox14, Tradd, Vmn1r172, Kif23, Map3k10, Nipa1, Ascl1, Nxnl1, Cyp8b1, Vmn1r231, Polr2b, Gpr45, Cpne4, Megf6, Ckmt1, Cbln2, Npepps, Dtna, Fmo3, Znhit1, Pde3b, Gnl1, Riok1,
Cfap100, Pfdn6, Triap1, Fgfbp3, Mgat2, Srd5a2, Or4f6, Gprin2, Mxd1, Cipc, Zbtb7b, Tpbg, Pik3cg, Rnf40, Prrc2b, Or13p10, Avp, Mrps35, Zfp51, Rs1, Or8k17, H2-D1, Egfl6, Aars1, Adgrg6,
Ddx31, Or9a2, Abcf1, Krt26, Eif2s2, Or1l4, Scnn1b, Or10ag60, Smim35, Or5p79, Ccdc154, Glt28d2, Thap2, Chchd7, Mef2a, C1qtnf4, Gsc, Prdx3, Spata19, Ttc23, Mrgbp, BC048507, Atad2b, Ttc9, Kir3dl2,
Ttc28, Spesp1, Syt8, Csn2, Pkdcc, Tprg1, D630033O11Rik, Cabs1, Mrgprb4, Tbl3, Ptchd1, Or4c114, Sirt3, Zfp663, Erdr1x, Or1j10, Zfp275, D030056L22Rik, Adgrg5, Fitm1, Pik3ap1, Aym1, Trak2, Caly, Slc38a11,
Nsun6, Hycc1, Stox1, Defb41, Sbpl, Ms4a4d, Josd2, Itgb5, Rtn4rl1, Adamts5, Fzd4, Mkln1, Or6c69b, Bloc1s1, Akr1b1, Ppa2, Qtman, Il1b, Rsl1, Bsg, Klhl28, Klhl32, Or10ad1c, Vmn1r196, Aqr,
Abi2, Vmn1r23, Pgpep1l, Ash2l, Esp6, Dgcr6, Foxp2, Pstk, Otos, Epc2, Lmf2, Srrm3, Slc22a4, Spem1, Jchain, Il6ra, Ptma, Aip, Nrtn, Cxcl10, Skap2, Ube2q2l, Samd5, Radil, Fbll1,
Dazap1, Ralgapa2, Celsr1, Or2f1b, Fat2, Sdhb, Ppil4, Or8h10, Or4q3, Lrrc34, Igsf10, Pex11a, Zcchc7, Fxr2, Dner, Vmn1r57, D1Pas1, Serpina12, Clasrp, P2ry10, Il20ra, Mto1, Limk1, Smarcal1, Spink2,
Cog1, Or10a4, Mtnr1a, Nr1h5, Abcc10, Or5m12, Grip1, Cbfa2t3, Tial1, Ly9, 42067, Crebzf, Pknox2, Tmem14a, S1pr4, Dhrs2, Rnf186, Dolk, Or4d6, Arhgap8, Klf10, Lbp, Vwa5b2, Cdh22, Arhgef9,
Vac14, Wdr5b, Frat1, Folr1, Scgb1b2, Pdzd11, Slc25a30, Usp17ld, Ctns, Osgep, Or52a24, Cd79a, Oosp2, H2-DMa, Chst9, Dusp4, Spata33, Vsig8, Bscl2, Smchd1, AI987944, Obp1a, 4930513O06Rik, Vhl, Ngdn,
Allc, Efna1, Rnf6, Eaf2, Copg2, Ppp2r3c, Or4a2, Vmn1r3, Rftn2, Krt23, Klk8, Agbl4, Mrs2, Tchhl1, Pfn4, Vmn1r204, Elf4, Gtf2b, Tmx4, Apol8, Fam209, Chst13, Evl, Nphs1, Or2w2,
Or7g25, Stimate, Psd2, Frmpd3, Dmbt1, Nt5c3, Ice1, Or6n1, Defb35, Vmn2r74, Kcna5, Tmem200c, Pcsk7, Chp2, Spen, Ifnab, Pcolce2, Smoc2, Sec14l2, Rims2, Smyd2, Eya1, Stxbp6, Sp4, Plch2,
Pin1rt1, Ncbp3, Stx3, Polr1a, Slc3a2, Mastl, Dimt1, Lipk, Trpm5, Zbtb8os, Rpl9, Pcdhac2, Plekhb2, Mgat4a, Nat1, Polg, Bdp1, Gprasp1, Ccdc158, Plce1, Or55b10, Znrf3, Brinp1, Rpgrip1l, C2cd4a,
Ube2g1, Or1e26, Sgk2, Dpy19l1, Hnrnpll, Fbxo43, Tmc1, Parp16, Myl10, Cimip2a, Zbtb8a, Defb30, Pld4, Sh3d19, Tgif1, Far1, Sfrp5, Cldn34b2, Kif2c, Prr23a4, Eeig2, Micos13, Serpini2, Nox1, Zfp998,
Gpnmb, Acbd7, Pah, Gm38425, Fbxo34, Ndufa6, H3c2, Slc17a1, Krtap9-5, Or2t26, Vmn1r219, Ccdc116, Ghsr, Vmn1r218, Hdac2, Hoxd4, Marcks, Ndufb3, Vamp1, Zcchc8, Trmt13, Wfdc18, Rpap1, Micu3, Fndc3a,
Pcdhb4, Slco1a1, Socs3, Vmn1r65, Marveld3, Gm44501, Pcdhgb4, Dennd2a, Plscr3, Dmrt3, Lgr6, Rp9, Gtpbp10, Glyatl3, Cyp2c70, Pcmtd2, Lhfpl3, Cep78, Scnn1a, 1700066M21Rik, Zrsr2-ps1, Tubal3, Guk1, Cbl, Ly6g6e,
Ccser2, Fbxo31, Serpina1c, Abca14, Spata4, Hmgb1, Fbln5, Prx, Fundc1, Ssc4d, Fbxw10, 1700003F12Rik, Fam120c, Hmg20a, Zfp457, Rbp4, Spata20, Cd70, Lrtm2, Fmo6, Dnali1, Ago2, Or6d15, Hmgb2, Syvn1,
Terf2ip, Or51f5, Odf2l, Tcp11l2, Gpr22, Cln8, Tmem185a, Defb21, Prdm15, Fbxo40, Pecam1, Trim31, Prpf40b, Ankrd16, Fermt1, B3gnt5, Ppp1r17, Abi3bp, Chaf1b, Cntn1, Zfp57, Adamts15, C2cd2, Eps8l3, Hnrnpm,
Laptm4a, Zfp955b, Slc35g1, Serpina1d, Zfp455, Ankrd2, Cyp3a13, Spp1, Eef2kmt, Sdhaf2, Cdk6, Entpd5, Usp13, Klra7, Apol7c, Or6c213, Or5b123, Slc30a2, Bpifb3, Pmepa1, Zswim2, H2-Q10, Or2i1, Cep70, Rap2a,
Pmf1, Capn9, Scn10a, Slc61a1, Cemip2, Cmtm8, Gramd2b, Cse1l, Dmac2l, Or5p69, Slc25a17, Pcdha11, Pnpla6, Vmn2r120, Fam131b, Stum, Ripor2, Ube2b, Tsen34, Actn4, Stim1, Ror2, Zfp120, Pcdhb5, Cdk5rap3,
Adam30, Coa4, Sall4, Or5ac22, Atp1a3, Sdr42e1, Mrps14, C9orf72, Cbr1, Vmn1r224, Stk32a, Smpd3, Engase, Mtrf1l, Spz1, Frey1, Hr, Lyzl1, Isg15, Trhde, Klk1b9, Usp17lb, Zfp277, Cfc1, Tpst2,
Cnot4, Txndc11, Spmap1, C2cd2l, Tstd3, Mphosph10, Pax8, Or5w19, Guca1a, F11, Cd3d, Prp2, Plac1, Spag17, Flnc, Adam29, Jakmip1, Arhgef2, Or2y11, Polr3h, Rhbdf1, Kars1, Rab3ip, Maged2, Trim9,
Ruvbl2, Zfp952, Ttk, Bex3, Sema6d, Ripor3, Gltp, Ric8a, Fzd3, Ntsr1, Rps11, Rcc1l, Krtap1-5, Ankfn1, Herpud1, Trrap, Atxn1, Zfp248, Arhgap26, Rfx4, Or5b112, Dclre1a, Cd81, Lrrc17, Sack1d,
Fbxo11, Fermt2, Or7a40, Lmbrd2, Lrfn3, Vmn1r185, Kat14, Vmn1r53, Clnk, Rbm27, Izumo2, Spag11b, Slc11a1, Kif5a, Dhh, Rpl26, Crlf3, Saxo6, Rnf216, Cypt2, Slc39a2, Tmem234, Gjc1, Kcnk10, Ust,
Smim10l1, Cbx3, Ppp1r16b, Cplx2, Slc60a2c, Dus3l, Daam1, Asap2, H3c11, Galnt11, Lipt2, Spcs1, Klhl4, Lgr4, G3bp1, Or1p1c, Acvr2b, Hamp2, Nt5c, Nell1, Emc7, Ampd2, Ldlrad1, Tmc7, Fnbp1l,
Tmprss11c, Kctd13, Clip1, Npas3, Ndc80, Apmap, Ppp1r36, Clca4b, Pnpt1, Ltn1, Nlrc5, Vmn1r197, Sp9, Mypn, Stx2, Apcs, Vmn2r95, Mrpl21, Qdpr, Prb1b, Gba1, Alkbh1, Sema3d, Jak1, Usp54,
Pfas, Or6c8b, Rpl18, Etfa, Hibadh, Vmn1r152, Vmn1r104, Col22a1, Cldn34c4, Ppm1d, Bmp2, Lin52, Cmklr2, Adgrf4, Esp5, Papss1, Glra3, Mesd, Stk10, Adap1, Slc25a22, Slc7a10, Pamr1, Gpr152, Rplp2,
Tm7sf2, Or11n2, Akt1s1, Epha5, Soat2, Mrpl38, Atad2, Gyg1, Tafa4, Rita1, Rer1, Vsnl1, Dnajc27, Nme9, Nrxn2, Ric8b, Zfp300, Taar7f, Plcl1, Mslnl, Ptprj, Serpinb9, Iqgap3, Rimbp2, H3c3,
Amtn, Dhx57, Ptchd4, Rps3, Kctd14, Chaf1a, Csnk2a2ip, Prlr, Btg1b, Dock2, Or5b104, Cdyl, Nudt18, Kansl3, Or8k53, Rcan1, Prap1, Qsox2, Arl14ep, Rapgef5, Ankrd40, Zfp213, Clp1, H2ab3, Naip2,
Ak1, Rho, Tas1r1, Ica1, Csnk2b, Nup205, Tor1aip2, Klc4, Zcchc18, Zfp13, Cdc42se2, Dock11, Veph1, Pcdh10, Fam174c, Tas2r113, Slc6a20b, Fbxo42, Zc3h11a, Mllt3, Or11h7, Sparcl1, Pate5, Gsk3b, Magea9,
Ostf1, Pi4k2b, Sarnp, Ccdc83, Cimip7, Ifi47, Nexn, Zfp810, Duoxa1, Stmn1, Cd82, Nmt2, Slc5a1, Dsg1a, Il6, Lama4, Rskr, Kcnj9, Nlrp10, Dmrtb1, Runx3, Fam228b, Mydgf, Bend3, Hipk4,
Zer1, Mmachc, Plvap, Prkdc, Tead4, Prps1l3, C1qtnf9, Krt33a, St6galnac3, Scgb2b24, Osgepl1, Svs5, Cacna2d1, Vnn3, Oxsr1, Slc6a18, Tnfsf9, Pptc7, B3galnt2, Rtraf, Kcnk6, Or8b56, Celf1, Tmprss5, Meis3,
Oard1, Slc25a12, Srsf7, Ssty1, Ndufa1, Xpc, Susd6, Rbp7, Tmppe, Gatd1, Yju2, Tm9sf2, Dusp18, Sec22a, Or8b39, Cpne9, Ube2e3, Or52e8, Alkal1, Zftraf1, Ccdc22, Vtn, Zbtb32, Akt2, Fbxo28,
Sash3, Nucks1, Elavl3, Akt3, Acyp2, Ifne, Nalcn, Fbxw18, Lce1l, Pgap2, Plscr1l1, Selenbp2, Angptl2, Suz12, Astl, Thy1, Cacng3, Tnik, Spmip5, Hnrnpl, Ccnb1, H4c2, Psg28, Dgkz, Nsdhl,
Dennd5b, Zfp407, Ddx51, Mfap2, Ces2e, Ppwd1, Rnf157, Psmc3ip, Mier1, Pla2g2e, Slc39a10, Hspa8, Fancm, Smarca5, Dnajb14, Esrp2, Llph, Or51e2, Rhot2, Vmn2r104, Sf3b6, Maml2, Sec24a, Aldh3b2, Lrrc58,
Dhx15, Or5k16, Or10j3b, Gpam, Farsb, Ifngr1, Ndufb5, Ube2s, Xkr8, Icam4, Fibp, Asic5, A630001G21Rik, Fstl5, Rabl6, Baz1b, Arhgap44, Or8k1, Dyrk1b, Ifi204, Kyat1, Uhrf1, Mrm3, Hsd17b7, Gtf3a,
Gpr157, Mobp, Bend6, Ank1, Jazf1, Klf16, Rif1, Atp8a1, Nudc, Treml4, Or8g18, Tmem200b, Scarb2, Cebpb, Agpat5, Pid1, Ppard, Rnf144b, Tbx19, Jade1, Dennd2c, Pip5k1a, Atp13a4, Tbc1d15, Tmeff2,
Ghr, Irak1bp1, Gpr162, Fcmr, Krtap12-1, Ednra, Rpl5, Arpp19, Gnat3, Lamp1, Ttc19, Dusp7, Pmch, Insr, Gja1, Tctn1, Gtpbp3, Nr4a2, Syp, Peli3, Defb48, Vps13a, Peg3, Cdca8, Slc25a42,
Or1e29, Sfn, Tpx2, Or8b4, Dennd1b, Mtnr1b, Lrfn1, Or8j3, Emid1, Kcnk12, Tmem86a, Clip2, Myo1g, Grem2, Nags, Kdm1b, Rps10, Nr1i3, Faah, Chn2, H1f7, Rhox5, Scly, Stx1b, Hira,
Zscan4d, Or10w1, Fndc4, Rcn1, Foxo1, Dclk2, Kpnb1, Timd2, Nop14, Sva, Cstf2t, Ccdc182, Atp6v0c, Arid3c, Cenatac, Sco1, Olfm2, Epn1, Yju2b, Vmn1r225, Tmie, Csde1, Atg4b, Slc22a1, Mis12,
Slc25a54, Ankrd13a, Ttc16, Myh3, Ybx1, Iars2, Ndufb2, Rmc1, Psmc2, Morc3, Arhgef16, Fbxw28, Cubn, Tm2d1, Ugt3a1, Ndufa13, Supt20, Xrcc2, Kctd12b, Apbb2, Jam3, Gbp11, Hjurp, H2ac21, Trp53bp1,
Irgc, Acta1, Ythdc1, Mrm1, Klk13, Cdh16, Evi5, Rai14, Gba2, Gabarapl2, Or1e19, Ino80, Hoxa7, Dlx2, Guca2b, Mybl1, D630023F18Rik, Col18a1, H2ac18, Fbxo44, Mmp25, Akap8, Oca2, Dio1, Nop16,
Gpr179, Zswim9, Ppfia3, Cdh1, Gucy2c, Ambra1, Or4k15, Lce1j, Vmn1r66, Dhrs13, Cabp2, Trmt5, Tcaf2, Pskh1, Gcsh, Nmnat3, Glrx, H4c1, Dscaml1, Rell1, Or4k15b, H13, Mageb3, Adra2b, Or13a27,
Vmn2r116, Pou3f4, Ppp4r3c2, Lztr1, Ptpn9, Dppa3, Swap70, Jmjd7, Cyp4f40, Mxd3, Nadsyn1, Git1, F8, Prpf19, Tmem62, Paqr8, Kap, Abcb10, Or51a42, Semp2l2b, Dgat1, Gper1, Flg2, Anxa5, Psen1,
Tspo2, Taf9b, Abcc8, Il19, Or4d10, Zfp512b, Or56a3b, Atg2b, Scamp1, Fancg, P2ry14, Ankrd26, Mcm4, Epm2a, Or7g21, B2m, Chd9, Cel, Efna3, Arl6ip1, Awat2, Gk, Or51e1, Aftph, Asb18,
Fam90a1a, Agtpbp1, N4bp1, Tigar, Pdzk1, Apcdd1, Exoc5, Bpnt2, Mdfic, Kdm4a, Ptf1a, Entpd7, Slc36a4, Wfdc10, Rbpms, Kcne5, Rpl39l, Map3k4, Lta4h, Vmn1r237, Triqk, Izumo3, Or52ab4, Nudt19, Klhl42,
Etl4, Nxpe3, Senp3, Or10d1b, Dact1, Myot, Nme7, Aass, Trim24, Uggt2, S100a1, 4930596D02Rik, Rdh16, Tmem235, Eif4a3, Endod1, Ptch1, Uba2, Ctdspl, Hoxd13, Or5i1, Tmtc4, Clpsl2, Zfand2a, Sec13,
Or51f1, Dkk3, Tas2r110, Dmrtc1c2, Sowahd, AB124611, Trpm1, Vxn, Fam151a, Draxin, Cisd1, Trim46, Rasl10a, Atosa, Igsf3, Lyz3, Ckm, Dnajb3, Med9, Zfp628, Hspa12b, Cxxc5, Robo3, Ccdc175, Tspan10,
Inpp5a, Tspan12, Krt84, Gpr146, Vmn1r176, Prdm5, Or4p22, Vegfd, Mt3, Pals2, Castor1, Akr1c6, Prune1, Acox3, Nlrp4c, Nsd1, Chmp1a, Or2y14, Dip2c, Slc12a3, Zfp444, Tmem184b, Mapkap1, Copb2, Stip1,
Mmab, Palld, Scg2, Tmem190, Pcdha7, Lrrc63, Bricd5, Slc35d2, Ndufb4, Tmsb4x, Czib, Ankfy1, Ces1g, Vmn1r30, Trp53, Uqcc3, Mcm9, Smim13, Rtl4, Tbcb, Asb15, Pds5a, Cep43, Nae1, Cmklr1,
Rom1, Map2k5, Lgals8, Dynlt1f, Dynlt1a, B4galnt3, Glis2, Rxfp2, Adamts20, Ssbp3, Aprt, Acyp1, Selenoo, Foxred1, Ubiad1, Rasl11b, Dnai2, Defb15, Tmtc3, Soat1, Fbxw15, Usp30, Zbtb7c, Fau, Padi4,
Zcchc14, Timmdc1, Klf8, Zfp748, Sptlc2, Ado, Srsf6, Nkx2-2, Ccdc7b, Elmo2, Trim28, Hspb7, Or9q1, Zfp784, Defb19, Pabpc6, Crtam, Gon4l, Coasy, Slc16a10, Cracr2b, Vmn1r21, Hook3, Acsl4, H3c8,
H2-L, Gabrg2, Swt1, 9130008F23Rik, Pum2, 42262, Snap23, Stx1a, Krt34, Bub1b, Acsl1, Rbm41, Or5p1, Ncoa4, Rwdd2b, Capza1, Cd209c, Sv2a, Klf12, Sigirr, Plekhg5, Ccdc157, Tent4b, 4921524L21Rik, Drd4,
Clec16a, Vmn1r71, Adamts10, Alyref2, Otx1, Eif4e2, Semg1, Acly, Spaca3, Sycp2, Psma4, Vstm5, Zdhhc25, Otol1, Tcf7l2, 7530416G11Rik, Bccip, Mrpl1, Mcpt9, Or4c3d, Gpx1, Lrrc18, Rbm46, Epor, 6430571L13Rik,
Trmt10c, Ripk1, Pttg1ip2, Tmem45a, Garre1, Agt, Slc35d3, Or5p5, Slc22a6, Mta3, Brd10, Prdx5, Enc1, Alkbh4, Oaz1, Slc22a30, 4921524J17Rik, Fcer1a, Prelid3a, Chuk, Cnr1, Sgf29, Tecr, Or2h15, Meikin,
Gdf11, Zdhhc2, Mmd, Rapgefl1, Ttbk2, Smlr1, Suco, Glud1, Or8k24, Atrip, Ranbp17, Zdhhc15, H4c12, Mttp, Slc39a1, Pigk, Psma3, Slc60a2a, Pold3, Cenpb, Lclat1, Rhod, Npy4r, Gata2, Ovol1,
Abce1, Tm9sf4, Nckipsd, Prss45, Mrgprd, Rnf121, Tspan1, Tgfb1, Med13, Sardh, Rbm12b1, Plk1, Mbl2, Crls1, Nvl, Sgo2a, Kplce, Atg101, C8b, Arln, Mxi1, Cyp2c65, Osbpl2, Rbfox3, Or5j3,
Sval3, H2-Aa, Rhox1, Brca1, Cd300ld3, Ipo8, Ccl3, Zfp68, Actn1, Gins3, Gpr143, Uqcr11, Timm22, Dynll1, Taf4, Ethe1, Synj2bp, Aadac, Pmpca, Nit1, Mrpl10, Trerf1, Mif4gd, Kbtbd7, Or5b12b,
Tas2r117, Zmynd11, Tas1r2, Axl, Rreb1, Arfgef3, Cyb5r1, Mepce, Tada2b, Ints12, Cds1, Strn4, Kdm3b, Ttc1, Vps72, Pnliprp1, Myh1, Ripply2, Ifih1, Or2a54, Ddias, Plxdc1, Or5an11, Idh3b, Taf1d,
Elfn1, Nrarp, Or14c41, Ap4m1, Kcnk16, Isca1, Or8b48, Nedd1, Or4b1d, Ap5m1, Sbk3, Iba57, Syna, Krt73, Kctd8, Aacs, Csn1s2b, Prpsap2, Twist1, Lcor, Lag3, Palb2, Ntn3, Mrps17, Trappc9,
Tent4a, Cox8a, Smarca4, 1700071K01Rik, Ano1, Ly6m, Sult1a1, Htatsf1, Vps29, Rab27b, Daxx, Mrpl51, Ocm, Ywhae, Susd5, Tomm70a, Ints6, Ndufb8, Hsp90ab1, Ears2, Dpf2, Sh3bp5l, Cmc2, Or1e17, Dis3l2,
Mideas, Tardbp
